HCN1
Homo sapiens, Harmonizome dataset LINCS L1000 CMAP CRISPR Knockout Consensus Signatures

hyperpolarization activated cyclic nucleotide gated potassium channel 1. The membrane protein encoded by this gene is a hyperpolarization-activated cation channel that contributes to the native pacemaker currents in heart and neurons. The encoded protein can homodimerize or heterodimerize with other pore-forming subunits to form a potassium channel. This channel may act as a receptor for sour tastes. [provided by RefSeq, Oct 2011] (NCBI Entrez Gene Database, 348980)

Link: https://ncbi.nlm.nih.gov/gene/348980
Set type: gene perturbation
Association: gene-gene associations by differential expression of gene A following perturbation of gene B
Measurement: gene expression by L1000 assay

Increased expression (250):
CRYAB, FABP7, AMDHD2, PEG3, APOD, S100A7, IFIT1, TNFSF10, NRCAM, DLK1, SLN, RTN2, GPRC5B, MB, AKAP12, DES, ACTG2, GABRP, MYBPC1, CD36, LTF, ISG15, ACTA1, KRT81, CFD,
AKR1B10, CIDEC, S100P, CARMIL1, CALML5, LCN2, GPX3, OAS1, IFI44L, SORBS1, TNNC1, SERPINB2, PDZK1IP1, HERC6, IFI6, CKM, KRT14, DHRS2, BIK, LGALS2, HNMT, CNN1, MYO1C, IKBKE, LDB3,
AK4, ADA, OSR2, CHRDL1, RGS10, ADIPOQ, SRC, WASHC4, ACTN2, PHYH, ITM2A, KLHL41, DKK1, UCP2, PPP2R3A, ARMCX1, PLK2, HSPB8, MAPK6, PLN, THBS4, PDE4DIP, ANXA1, PRKAR2B, KCNJ16,
APOBEC3B, AMIGO2, ADAMTS5, KYNU, VLDLR, RBM47, PDLIM3, RNASET2, AFP, TCEAL2, NIBAN1, INAVA, MUC5AC, PLAAT3, ANK2, ARID4A, TNNT1, BEX4, GPC3, MARCKS, AGT, HLA-DQA1, DAPK1, PHF11, SVIL,
SFRP4, UGP2, SPATS2L, PPP1R1A, KRT7, PEG10, CAPN3, SRPX, ACTC1, ATP1A2, DNM1L, ZNF706, TNFAIP8, TNNC2, ANXA4, MYOZ2, LGALS3, CHI3L2, GGT1, LGALS3BP, TM4SF1, TENT5A, MFAP5, NEDD9, ATP5F1C,
S100B, TTN, MS4A6A, SLPI, PTPRM, ITGAE, RSAD2, SSPN, DEPTOR, IGF2BP3, YME1L1, SAMHD1, TPD52L1, SFRP1, SMPDL3A, TMEM135, MBL2, LRRN3, SH3BGR, CCNB1IP1, LPAR6, ALDH1A1, TESC, MFNG, IFI27,
STK38L, S100A8, MYBPC2, PTN, LYN, OPTN, POLR2D, RNF167, ZFPM2, MSRB2, SCG5, MYOF, S100A9, S100A10, C3, CILP, SLC16A4, NDFIP1, HOMER1, CSRP3, BIN1, CORO1A, PYCARD, ISG20, EPB41L3,
SHTN1, KRT19, IER5, MYL1, COX7A1, TNNI1, PADI2, OPN3, SORT1, LHFPL2, RTP4, CHAC1, MYH2, SLC7A7, TRAF3IP2, TSPYL5, PDGFRL, KLK5, HSPB7, MYOT, PPA1, AKR1C2, CASQ2, TPPP3, DHDDS,
CAMK2N1, MGP, SERPINB8, MCUB, NUDT9, HDAC9, HACD1, HERC5, JAG1, GALC, IFI44, ZNF91, OGN, LMOD1, MYL2, LAMA2, TDRD7, LGMN, GALNT6, IFI35, TYMP, MGST3, IL32, PTGES, DCN,
VTCN1, ATP2A1, DCLK1, FILIP1L, RYR1, DDIT3, TNFSF4, PLIN1, CLTB, ABCA12, RAMP1, EGR2, TIMP4, NME5, ITGA7, KMO, GYG1, MCTP1, PFKP, PLP1, PSMG2, HSPA2, DEPP1, PLOD2, SMPX

Decreased expression (249):
XPO7, FGFR3, ADIRF, MAGEA3, ALCAM, C4BPA, BGN, CD40, FABP1, DNAJA3, TFF3, SLC39A8, PTGS2, PLAT, CA2, PCK1, TXLNA, IGFBP2, ID1, ARNT2, ANPEP, HBB, HMGCS2, MYBL1, HMG20B,
DCXR, ARG1, GREM1, MMP12, CFHR2, PRKD3, ITIH3, SHC1, MYO1D, CHI3L1, SEC14L1, SDC2, NUP85, CYP2C8, CYP2B6, AFM, ACAT2, SORL1, CYP4F3, DHCR24, ALDH8A1, HSD17B6, HSD11B1, ALDOB, LRP4,
SFTPC, EIF2AK2, PDZD8, CYP2E1, C9, CEACAM5, ETS2, GANAB, F9, AUTS2, PTCH1, FCGR3B, FGFR2, RAB13, IGFBP4, CLIC5, CYP4A11, PLG, SRGN, SATB2, SEL1L3, SERPINA6, TFR2, GBA1LP, CRP,
SELENBP1, NEAT1, ADH1A, ARHGEF10, CCL18, FMO3, CPB2, MMP9, CPT1A, SERPINE2, ADH1C, RAPSN, PRDX2, CD320, FCN3, GOLM1, PRC1, ITGBL1, SDC1, CXCL6, BHMT, GPSM2, PCCA, SLC20A1, ADGRF5,
ABCC4, CCNF, CYP39A1, CCL19, APCS, FASN, ACSL5, UGT2B4, TCIM, FBP1, KMT2A, MTHFD1, ZCCHC14, SFTPA2, FERMT1, FKBP4, LMNB1, AQP1, KNG1, MECOM, ABCC5, ZBTB20, OLFM4, CEACAM7, SLC2A2,
SPRY2, FOXF1, ANGPTL3, TIMELESS, EMP2, GATA2, KANK2, PAH, CCN2, RFNG, HYAL1, ANKS1A, CYP2A6, CFTR, CTBP2, EXPH5, PCOLCE, CIT, ITIH1, SH3BP4, UNC13B, GTF2I, MAP7, SORD, HPX,
QPCT, SLC25A37, HNRNPA0, LEF1, RAPGEF5, LECT2, SPP1, SYNE2, ABCB4, NCAPD3, DDAH1, ATP10B, XK, ECHDC2, REXO2, C8A, CYP27B1, NPRL2, TPBG, TDO2, APLP2, PIEZO1, CFHR4, WLS, SRSF4,
SLC44A4, BANK1, GRHPR, AQP9, CSAD, CASP7, EHD3, SPRY4, MTMR4, PUM1, CYP26A1, GSTA1, THY1, WDR6, MARCHF8, ATP1A1, PRRC2B, SLCO1B3, SLIT2, FDPS, NR3C2, RNF43, TBC1D4, SLC38A4, PON1,
CDC42EP3, FOXD1, CHN1, ITM2C, HOXC10, NRG1, GLUL, MACROD1, DAXX, PTPN3, TMEM204, RABEP2, GRWD1, PLXNB1, CYP1A2, PSMC3, KIF18B, MMP1, POU2AF1, SLC35D1, SERPIND1, SKP2, USP12P1, HAO2, TBXA2R,
SERPINC1, FSCN1, LIG1, SSBP2, C8B, DPYS, BEX3, TSPAN7, TAF1D, CYP2C9, SRRM2, ERG, RAF1, HMGB3, CHRM3, FARP1, RRM1, CRIP2, MAT1A, NHS, COL4A3, CYP4B1, AHNAK, CACNA2D2
